# KDELR3

Organism: Homo sapiens
Source: CM4AI KOLF21J CRISPRi Gene Perturbation Atlas, Harmonizome

Up-regulated genes (236):
GBX1, GCKR, SMIM17, IL1B, KRABD2, OR52N2, C3, ZNF638, ADAM28, ZBTB48, FAM131C, DRD5, NPM2, LY6S, ZSCAN22, TMPRSS13, LAPTM4B, APELA, BTK, HCN3, LRRC55, MSR1, GABRA2, KHK, CLEC4M,
CHCT1, CAMK1G, ZNF667, IL1R1, COA5, SPMIP10, HDAC2, SGCA, SPATA4, VWC2L, GPR61, GRIN3B, FPR1, ISG20L2, SOCS3, GCNT3, CYGB, C1QTNF9B, IFFO2, TINCR, KAZALD1, LYVE1, FGF12, KLRK1, ELMO3,
OXT, MRAP, KCNK16, RIPPLY2, DNAAF6, TSPAN1, C1QTNF12, UQCRC1, CD27, STING1, NUGGC, DBI, KEAP1, NUDT4B, PCDHB13, SLC6A3, PEX11A, SYT6, ZNF232, NANOS2, GABRB2, CARD6, ADRA2B, ORC2, MTMR1,
DCTN3, RNF8, FCER1G, FMOD, SCNN1B, PADI4, ADAD2, ABCA2, GIT2, PKM, FLOT1, NTHL1, KLHL6, CD300A, PRICKLE4, TEX12, NRROS, RNF222, UBA7, SYF2, SERPINA11, PDE10A, OR10A2, GRM2, NMUR2,
GTPBP6, SLC40A1, ATOH7, ACAD8, NAPSA, GNA15, SDR16C5, ANKFN1, GSDMC, DEF8, NMBR, PET100, EXOSC4, PPP1R3A, C8orf48, S100A3, DUSP9, MRPS10, CFAP20, TMPPE, LOC124900192, PTX3, PAX6, MYL5, CCSAP,
DNALI1, C1orf232, SLC6A8, H4C14, VSIG10L, TCHH, KCNJ8, SPATA9, MDFIC2, IMPG2, ADAMTS5, ZNF624, TYR, MEIS1, KMO, CPHXL2, AGBL1, SLC6A5, MR1, P4HB, IFNE, ZNF722, TMIE, PRTN3, SLC26A4,
DHH, ETV3L, NKX2-6, KARS1, PTPN20, ZNF575, ASNS, PNOC, COPS4, AKR1C2, C17orf100, AGT, RPA4, GDF3, ZMYND15, SSU72L5, SNRPN, HMGCLL1, EDN2, TMEM156, RHOB, PSMB7, CCDC9B, ARHGDIB, GALR3,
MEOX2, FAIM2, FSCN3, SCT, CCDC85B, LY6K, TMEM176B, FERMT3, H2BW2, PPM1F, COX7B2, CCR6, DDX43, SULT6B1, CDH5, TRIM60, IL33, MIPOL1, NTSR2, GART, PROC, STRIT1, PCDHA6, CLIP4, PHPT1,
TIMELESS, FOXJ1, DRD3, GYS2, ANKRD13D, KCNH3, EPX, AMIGO3, CIDEA, OR14J1, HNRNPAB, IRAK1BP1, NASP, CKM, NUP37, SHD, CHGB, PNLDC1, PLCXD3, SH3RF2, CHLSN, ZNF835, KCNIP3, LPAR5, CTSB,
C2CD4A, POP1, APBB1IP, SLC38A3, MLN, CDK17, SLC22A9, BTF3L4, LGALS12, SMPDL3A, FUT9
